CPC010 MCF7 24H-BRD-K53423944-10.0
Homo sapiens, Enrichr library LINCS L1000 Chem Pert

Set type: genes differentially expressed after treatment with a drug or compound
Resource: https://clue.io/

Up-regulated or higher (37):
ACAA2, ADH5, APOE, ASAP3, ATG4A, ATP6V0C, BBX, C6orf62, CEP85, DNAJB2, EPS8, GOLGB1, H2AC11, HLF, HMBS, HMOX2, HSPH1, IGHM, INO80B, ITGA4, JAK3, KAT7, KHDRBS3, MAU2, MCOLN1,
MELK, NRG1, NSUN7, OR10J1, PID1, PPP2R5D, PROS1, PRY, RPL18, SHC1, TRIM13, YME1L1

Down-regulated or lower (16):
ABR, ANO10, ASAH1, ASIC2, ATP6V1D, BTF3P11, C2CD5, CIZ1, DNAH3, EDA, HNRNPL, NAXD, OAZ2, PLCE1, PSMG1, TM9SF3
